Gene list: LJP006 HT29 24H-GSK-2126458-0.12
Species: Homo sapiens
Database: Enrichr library LINCS L1000 Chem Pert
Set type: genes differentially expressed after treatment with a drug or compound
Resource: https://clue.io/

Up-regulated or higher (78):
- ACKR3 (atypical chemokine receptor 3)
- AGR2 (anterior gradient 2, protein disulphide isomerase family member)
- AKR1C3 (aldo-keto reductase family 1 member C3)
- APOD (apolipoprotein D)
- ASPN (asporin)
- ATP9A (ATPase phospholipid transporting 9A)
- BASP1 (brain abundant membrane attached signal protein 1)
- BCL11B (BCL11 transcription factor B)
- BEX3 (brain expressed X-linked 3)
- BTG1 (BTG anti-proliferation factor 1)
- CD44 (CD44 molecule (IN blood group))
- CD55 (CD55 molecule (Cromer blood group))
- CDIPT (CDP-diacylglycerol--inositol 3-phosphatidyltransferase)
- CHRDL1 (chordin like 1)
- COL11A1 (collagen type XI alpha 1 chain)
- CST3 (cystatin C)
- DAPK1 (death associated protein kinase 1)
- DCLK1 (doublecortin like kinase 1)
- DDX3Y (DEAD-box helicase 3 Y-linked)
- DYNLT3 (dynein light chain Tctex-type 3)
- ERBB3 (erb-b2 receptor tyrosine kinase 3)
- FABP4 (fatty acid binding protein 4)
- FOXO4 (forkhead box O4)
- GATA2 (GATA binding protein 2)
- GOLGA8A (golgin A8 family member A)
- GPNMB (glycoprotein nmb)
- HCP5 (HLA complex P5)
- HLA-DQA1 (major histocompatibility complex, class II, DQ alpha 1)
- HLA-E (major histocompatibility complex, class I, E)
- HLA-F (major histocompatibility complex, class I, F)
- HLA-G (major histocompatibility complex, class I, G)
- HPGD (15-hydroxyprostaglandin dehydrogenase)
- HSD17B11 (hydroxysteroid 17-beta dehydrogenase 11)
- HTATIP2 (HIV-1 Tat interactive protein 2)
- IDS (iduronate 2-sulfatase)
- IFI27 (interferon alpha inducible protein 27)
- IFITM1 (interferon induced transmembrane protein 1)
- INHBA (inhibin subunit beta A)
- IRS2 (insulin receptor substrate 2)
- ISG15 (ISG15 ubiquitin like modifier)
- KDM5D (lysine demethylase 5D)
- LGALS3BP (galectin 3 binding protein)
- MACF1 (microtubule actin crosslinking factor 1)
- MAF (MAF bZIP transcription factor)
- MFAP5 (microfibril associated protein 5)
- MVP (major vault protein)
- PIK3IP1 (phosphoinositide-3-kinase interacting protein 1)
- PLPP1 (phospholipid phosphatase 1)
- POF1B (POF1B actin binding protein)
- PSMB8 (proteasome 20S subunit beta 8)
- RASGRP1 (RAS guanyl releasing protein 1)
- RBP4 (retinol binding protein 4)
- RPS4Y1 (ribosomal protein S4 Y-linked 1)
- S100P (S100 calcium binding protein P)
- SEL1L3 (SEL1L family member 3)
- SELENOP (selenoprotein P)
- SIDT2 (SID1 transmembrane family member 2)
- SLC26A2 (solute carrier family 26 member 2)
- SLC35E2B (solute carrier family 35 member E2B)
- SOX4 (SRY-box transcription factor 4)
- SPP1 (secreted phosphoprotein 1)
- SRPX (sushi repeat containing protein X-linked)
- STXBP1 (syntaxin binding protein 1)
- SULT1A1 (sulfotransferase family 1A member 1)
- TAP1 (transporter 1, ATP binding cassette subfamily B member)
- TFF1 (trefoil factor 1)
- TNFSF10 (TNF superfamily member 10)
- TOX3 (TOX high mobility group box family member 3)
- TPP1 (tripeptidyl peptidase 1)
- TPSAB1 (tryptase alpha/beta 1)
- TPSB2 (tryptase beta 2)
- TUBA1A (tubulin alpha 1a)
- TXNIP (thioredoxin interacting protein)
- VAT1 (vesicle amine transport 1)
- WDTC1 (WD and tetratricopeptide repeats 1)
- WFDC2 (WAP four-disulfide core domain 2)
- YPEL5 (yippee like 5)
- ZNF91 (zinc finger protein 91)

Down-regulated or lower (49):
MCM10 CALR UBE2S FGFBP1 POLE2 CHEK2 CCND2 BIRC5 DTL UBE2C IL1RN CSTA GINS2 RANBP1 PBX3 CDC25A SHB EREG PCNA KCTD12 CCNF TYMS YWHAE DKK1 CTNNAL1
RFC2 HPRT1 SUV39H1 PFKFB3 TRIP13 PPP1R3C ECM1 CSRP2 CDC6 ODC1 CDK1 MCM4 SPRR3 PNP HMGB2 CDKN3 H2AX IGFBP7 FEN1 GPRC5A PLK1 CDC20 CCNA2 TFRC
